Organism: Homo sapiens
Source: Harmonizome dataset CMAP Signatures of Differentially Expressed Genes for Small Molecules
Set type: small molecule perturbation
Association: gene-small molecule associations by differential expression of gene following small molecule perturbation
Measurement: gene expression by microarray

Increased expression (97):
CEMIP, MAFF, FABP3, HLA-DOA, CD74, ACVR1B, SLC7A1, MBD2, ITGA6, SLCO2A1, BMP2, CELA2A, SLC5A1, KANSL1L, DSTYK, APOBEC3C, MAN2A2, AGFG1, TGFB1I1, EMP1, RAB6A, A2M, HSPA13, MAN1C1, ZNF287,
HMGCS1, FXYD5, TMEM158, ZNF442, MAN1A2, NEDD9, LAMP1, PLAU, COX6A2, LPIN1, TAP1, ACRV1, MALL, ZNF646, CEBPD, CSGALNACT1, MED25, PEX5L, SNAI2, LAMC2, SH3GL3, SERPINE2, ATF7IP, WSB1, HOXA10,
C11orf21, POMT2, CEP112, SLC16A5, GNAO1, SGMS1, SP1, ARHGEF6, IGHG1, SLC4A7, KCNK1, NMT2, PMCHL1, NR4A1, GPLD1, FOXG1, RGSL1, H2AX, ETAA1, DOCK5, BAZ1B, ITIH2, PURG, IRS2, INSIG1,
TIMP3, TBL2, ETV5, ACSL4, PTHLH, CYP26B1, NXPE3, HAMP, INHBE, IDS, AFF2, ZSCAN18, PTGS1, CACNB2, KCNJ5, TAGLN3, KCTD7, DUSP4, B3GNT4, SRF, PHLDA1, BCL2L2

Decreased expression (99):
EGFL7, SCAMP4, LY6D, DUSP2, CAPN1, CASZ1, TSSC4, VGF, MRM3, C8ORF60, LRP3, ERN2, GATB, KCNF1, DDB1, TMEM183A, CEP85, GCHFR, SLC20A2, GTF2H4, ZNF16, GRB7, CRADD, CWF19L1, ZNF701,
TFF2, SEMA4A, GMPR, PLEKHB1, RHBG, ZNF324, MEIS1, ERMAP, MFAP2, NRSN2, MVP, ETNK2, DOCK4, CHPF, TICAM1, HIVEP3, STRA6, PLIN3, PIGQ, PNPLA6, UGGT2, FPGS, EDC4, CDK3, LMNB2,
COPZ2, CBX4, PITX2, TLN1, RAD54L2, MTMR12, MORC4, TOPORS, CTDP1, CRABP1, NDUFA1, UNC93B1, SNRNP40, FADS2, SLC44A1, HLA-J, DNAJC17, SLC38A12, ZNF611, PPP2R1A, FAM86C1P, GPRASP1, GSTA4, ERAL1, CUL9,
FUZ, OVGP1, KMT5A, RNH1, STX1A, FBRS, ZKSCAN3, WLS, PCBP4, BAK1, SLC4A2, MPDU1, MINDY1, UPK2, XAB2, TCTN1, NUDT2, CPNE1, MOCS3, SLC26A6, URM1, PPM1G, LIME1, ADCY6

Gene list: cyclobenzaprine-4834
